Organism: Homo sapiens
Source: Harmonizome dataset CMAP Signatures of Differentially Expressed Genes for Small Molecules
Set type: small molecule perturbation
Association: gene-small molecule associations by differential expression of gene following small molecule perturbation
Measurement: gene expression by microarray

Increased expression (98):
- ADAM12 (ADAM metallopeptidase domain 12)
- AGPAT4 (1-acylglycerol-3-phosphate O-acyltransferase 4)
- ALDH3A1 (aldehyde dehydrogenase 3 family member A1)
- ALDH6A1 (aldehyde dehydrogenase 6 family member A1)
- ALX4 (ALX homeobox 4)
- ANGPTL2 (angiopoietin like 2)
- APOA2 (apolipoprotein A2)
- ASCL1 (achaete-scute family bHLH transcription factor 1)
- BCL3 (BCL3 transcription coactivator)
- BTN3A1 (butyrophilin subfamily 3 member A1)
- BTNL3 (butyrophilin like 3)
- C11orf16 (chromosome 11 open reading frame 16)
- C2CD2L (C2CD2 like)
- CASP10 (caspase 10)
- CDKL1 (cyclin dependent kinase like 1)
- CFAP69 (cilia and flagella associated protein 69)
- CHRNE (cholinergic receptor nicotinic epsilon subunit)
- CHST1 (carbohydrate sulfotransferase 1)
- CNN1 (calponin 1)
- COL9A3 (collagen type IX alpha 3 chain)
- CRHR2 (corticotropin releasing hormone receptor 2)
- DEPDC5 (DEP domain containing 5, GATOR1 subcomplex subunit)
- DNAI2 (dynein axonemal intermediate chain 2)
- DST (dystonin)
- EDA (ectodysplasin A)
- EGFR (epidermal growth factor receptor)
- ELK3 (ETS transcription factor ELK3)
- EPHA5 (EPH receptor A5)
- F13A1 (coagulation factor XIII A chain)
- FBXO21 (F-box protein 21)
- FEZ1 (fasciculation and elongation protein zeta 1)
- FSTL1 (follistatin like 1)
- GGTLC1 (gamma-glutamyltransferase light chain 1)
- GSTA3 (glutathione S-transferase alpha 3)
- GZMM (granzyme M)
- H3C12 (H3 clustered histone 12)
- HFE (homeostatic iron regulator)
- HNF1B (HNF1 homeobox B)
- HSPA6 (heat shock protein family A (Hsp70) member 6)
- HTN1 (histatin 1)
- IFT27 (intraflagellar transport 27)
- INHBE (inhibin subunit beta E)
- INSIG1 (insulin induced gene 1)
- IRS4 (insulin receptor substrate 4)
- KALRN (kalirin RhoGEF kinase)
- KLHL25 (kelch like family member 25)
- KLK7 (kallikrein related peptidase 7)
- LAMA4 (laminin subunit alpha 4)
- LILRA4 (leukocyte immunoglobulin like receptor A4)
- LLGL1 (LLGL scribble cell polarity complex component 1)
- LMX1B (LIM homeobox transcription factor 1 beta)
- LRRC14 (leucine rich repeat containing 14)
- MAFF (MAF bZIP transcription factor F)
- MAPK10 (mitogen-activated protein kinase 10)
- MC2R (melanocortin 2 receptor)
- MPL (MPL proto-oncogene, thrombopoietin receptor)
- MS4A6A (membrane spanning 4-domains A6A)
- NECTIN1 (nectin cell adhesion molecule 1)
- NOD1 (nucleotide binding oligomerization domain containing 1)
- NOVA2 (NOVA alternative splicing regulator 2)
- NPTXR (neuronal pentraxin receptor)
- PAX1 (paired box 1)
- PCDHB11 (protocadherin beta 11)
- PLEKHG3 (pleckstrin homology and RhoGEF domain containing G3)
- PML (PML nuclear body scaffold)
- PPFIBP2 (PPFIB scaffold protein 2)
- PSG7 (pregnancy specific beta-1-glycoprotein 7)
- PTGER3 (prostaglandin E receptor 3)
- RAB3B (RAB3B, member RAS oncogene family)
- RANBP3 (RAN binding protein 3)
- S100A8 (S100 calcium binding protein A8)
- SERPINF1 (serpin family F member 1)
- SETBP1 (SET binding protein 1)
- SGCD (sarcoglycan delta)
- SIGLEC8 (sialic acid binding Ig like lectin 8)
- SIT1 (signaling threshold regulating transmembrane adaptor 1)
- SLC7A9 (solute carrier family 7 member 9)
- SLCO2A1 (solute carrier organic anion transporter family member 2A1)
- SNX1 (sorting nexin 1)
- SPHK2 (sphingosine kinase 2)
- SPON1 (spondin 1)
- SYT13 (synaptotagmin 13)
- TACR1 (tachykinin receptor 1)
- TAS2R1 (taste 2 receptor member 1)
- TBC1D8 (TBC1 domain family member 8)
- TBX3 (T-box transcription factor 3)
- TFR2 (transferrin receptor 2)
- THOC5 (THO complex subunit 5)
- THY1 (Thy-1 cell surface antigen)
- TMPRSS11D (transmembrane serine protease 11D)
- TNFRSF25 (TNF receptor superfamily member 25)
- TSPOAP1 (TSPO associated protein 1)
- TTLL7 (tubulin tyrosine ligase like 7)
- TTPA (alpha tocopherol transfer protein)
- UCHL1 (ubiquitin C-terminal hydrolase L1)
- VPREB1 (V-set pre-B cell surrogate light chain 1)
- VWA5A (von Willebrand factor A domain containing 5A)
- ZC3H13 (zinc finger CCCH-type containing 13)

Decreased expression (98):
- A1CF (APOBEC1 complementation factor)
- ABCA12 (ATP binding cassette subfamily A member 12)
- ACADSB (acyl-CoA dehydrogenase short/branched chain)
- ACTG2 (actin gamma 2, smooth muscle)
- ALPK1 (alpha kinase 1)
- ALS2CL (ALS2 C-terminal like)
- ARHGEF17 (Rho guanine nucleotide exchange factor 17)
- ARID3B (AT-rich interaction domain 3B)
- ARMCX2 (armadillo repeat containing X-linked 2)
- ARPIN (actin related protein 2/3 complex inhibitor)
- AZI2 (5-azacytidine induced 2)
- B3GNT3 (UDP-GlcNAc:betaGal beta-1,3-N-acetylglucosaminyltransferase 3)
- BHLHE41 (basic helix-loop-helix family member e41)
- BTF3P11 (basic transcription factor 3 pseudogene 11)
- CA5BP1 (carbonic anhydrase 5B pseudogene 1)
- CBR4 (carbonyl reductase 4)
- CCNO (cyclin O)
- CD302 (CD302 molecule)
- CDK20 (cyclin dependent kinase 20)
- CIDEB (cell death inducing DFFA like effector b)
- CISH (cytokine inducible SH2 containing protein)
- CNNM4 (cyclin and CBS domain divalent metal cation transport mediator 4)
- COCH (cochlin)
- CPNE7 (copine 7)
- CPSF7 (cleavage and polyadenylation specific factor 7)
- CRYBB2P1 (crystallin beta B2 pseudogene 1)
- DEAF1 (DEAF1 transcription factor)
- DENND4A (DENN domain containing 4A)
- DNAJA4 (DnaJ heat shock protein family (Hsp40) member A4)
- DRD1 (dopamine receptor D1)
- ENTPD7 (ectonucleoside triphosphate diphosphohydrolase 7)
- ERCC4 (ERCC excision repair 4, endonuclease catalytic subunit)
- FAAH (fatty acid amide hydrolase)
- FRMD1 (FERM domain containing 1)
- GABRA2 (gamma-aminobutyric acid type A receptor subunit alpha2)
- GDAP1 (ganglioside induced differentiation associated protein 1)
- GFI1 (growth factor independent 1 transcriptional repressor)
- GNG3 (G protein subunit gamma 3)
- GPR27 (G protein-coupled receptor 27)
- GPR3 (G protein-coupled receptor 3)
- GRB7 (growth factor receptor bound protein 7)
- H2AC13 (H2A clustered histone 13)
- HAUS6 (HAUS augmin like complex subunit 6)
- HDAC11 (histone deacetylase 11)
- HERC6 (HECT and RLD domain containing E3 ubiquitin protein ligase family member 6)
- HOXA4 (homeobox A4)
- IL15RA (interleukin 15 receptor subunit alpha)
- INCENP (inner centromere protein)
- KDM5C (lysine demethylase 5C)
- KLHL28 (kelch like family member 28)
- LAMP3 (lysosome associated membrane protein 3)
- LINC00597 (long independently transcribed non-coding RNA 597)
- LINC03124 (long independently transcribed non-coding RNA 3124)
- LLPH (LLP homolog, long-term synaptic facilitation factor)
- LNPEP (leucyl and cystinyl aminopeptidase)
- LRP5L (LDL receptor related protein 5 like (pseudogene))
- LRRC37A3 (leucine rich repeat containing 37 member A3)
- LZTS3 (leucine zipper tumor suppressor family member 3)
- MACROH2A2 (macroH2A.2 histone)
- MC1R (melanocortin 1 receptor)
- MNX1 (motor neuron and pancreas homeobox 1)
- NBEAL2 (neurobeachin like 2)
- OAS3 (2'-5'-oligoadenylate synthetase 3)
- PARP16 (poly(ADP-ribose) polymerase family member 16)
- PIGN (phosphatidylinositol glycan anchor biosynthesis class N)
- PIGQ (phosphatidylinositol glycan anchor biosynthesis class Q)
- PIM2 (Pim-2 proto-oncogene, serine/threonine kinase)
- POLR1G (RNA polymerase I subunit G)
- PRICKLE3 (prickle planar cell polarity protein 3)
- PSD4 (pleckstrin and Sec7 domain containing 4)
- PSTPIP2 (proline-serine-threonine phosphatase interacting protein 2)
- RASSF8 (Ras association domain family member 8)
- RFTN1 (raftlin, lipid raft linker 1)
- RIN1 (Ras and Rab interactor 1)
- RPGR (retinitis pigmentosa GTPase regulator)
- S100A2 (S100 calcium binding protein A2)
- SAYSD1 (SAYSVFN motif domain containing 1)
- SCML2 (Scm polycomb group protein like 2)
- SENP7 (SUMO specific peptidase 7)
- SLC35D2 (solute carrier family 35 member D2)
- SNAPC2 (small nuclear RNA activating complex polypeptide 2)
- SRD5A3 (steroid 5 alpha-reductase 3)
- STARD3 (StAR related lipid transfer domain containing 3)
- TCTN1 (tectonic family member 1)
- TMEM242 (transmembrane protein 242)
- TMEM45A (transmembrane protein 45A)
- TNS2 (tensin 2)
- TPK1 (thiamin pyrophosphokinase 1)
- TRAIP (TRAF interacting protein)
- VEZT (vezatin, adherens junctions transmembrane protein)
- ZNF204P (zinc finger protein 204, pseudogene)
- ZNF205 (zinc finger protein 205)
- ZNF428 (zinc finger protein 428)
- ZNF484 (zinc finger protein 484)
- ZNF532 (zinc finger protein 532)
- ZNF711 (ZFX family zinc finger ZNF711)
- ZNF74 (zinc finger protein 74)
- ZNF750 (zinc finger protein 750)

Set: amiodarone-5618
